# CPC004 HCC515 24H-emd 386088 hydrochloride-10.0

Organism: Homo sapiens
Source: Enrichr library LINCS L1000 Chem Pert
Set type: genes differentially expressed after treatment with a drug or compound
Resource: https://clue.io/

Up-regulated or higher (148):
- PMP22 (peripheral myelin protein 22)
- DTNA (dystrobrevin alpha)
- HSPA14 (heat shock protein family A (Hsp70) member 14)
- COLGALT2 (collagen beta(1-O)galactosyltransferase 2)
- ATP6V0E1 (ATPase H+ transporting V0 subunit e1)
- TBC1D1 (TBC1 domain family member 1)
- ID4 (inhibitor of DNA binding 4)
- RB1 (RB transcriptional corepressor 1)
- PPM1H (protein phosphatase, Mg2+/Mn2+ dependent 1H)
- MAB21L1 (mab-21 like 1)
- TXNRD1 (thioredoxin reductase 1)
- DUSP11 (dual specificity phosphatase 11)
- NPBWR2 (neuropeptides B and W receptor 2)
- MARS1 (methionyl-tRNA synthetase 1)
- WSB1 (WD repeat and SOCS box containing 1)
- P2RY2 (purinergic receptor P2Y2)
- NRIP3 (nuclear receptor interacting protein 3)
- DBI (diazepam binding inhibitor, acyl-CoA binding protein)
- TGFBR2 (transforming growth factor beta receptor 2)
- IMPG1 (interphotoreceptor matrix proteoglycan 1)
- HUS1 (HUS1 checkpoint clamp component)
- PRPF18 (pre-mRNA processing factor 18)
- CPSF4 (cleavage and polyadenylation specific factor 4)
- PNP (purine nucleoside phosphorylase)
- IFT122 (intraflagellar transport 122)
- BRD3OS (BRD3 opposite strand)
- DPF2 (double PHD fingers 2)
- CXCR5 (C-X-C motif chemokine receptor 5)
- ATP6V0A1 (ATPase H+ transporting V0 subunit a1)
- IGHM (immunoglobulin heavy constant mu)
- MYCBP2 (MYC binding protein 2)
- PHC1 (polyhomeotic homolog 1)
- TALDO1 (transaldolase 1)
- CALY (calcyon neuron specific vesicular protein)
- ITGA4 (integrin subunit alpha 4)
- OR10J1 (olfactory receptor family 10 subfamily J member 1)
- DNMT1 (DNA methyltransferase 1)
- IPO7 (importin 7)
- FRMPD4 (FERM and PDZ domain containing 4)
- DVL1 (dishevelled segment polarity protein 1)
- MAPK1IP1L (mitogen-activated protein kinase 1 interacting protein 1 like)
- PGAM1 (phosphoglycerate mutase 1)
- TANC2 (tetratricopeptide repeat, ankyrin repeat and coiled-coil containing 2)
- SYTL2 (synaptotagmin like 2)
- PPP2R5D (protein phosphatase 2 regulatory subunit B'delta)
- ITGA2 (integrin subunit alpha 2)
- PRMT2IP (PRMT2 interacting protein)
- EI24 (EI24 autophagy associated transmembrane protein)
- OSBPL7 (oxysterol binding protein like 7)
- DYRK4 (dual specificity tyrosine phosphorylation regulated kinase 4)
- PRNP (prion protein (Kanno blood group))
- CYP2W1 (cytochrome P450 family 2 subfamily W member 1)
- NAXD (NAD(P)HX dehydratase)
- NPAS1 (neuronal PAS domain protein 1)
- CRBN (cereblon)
- TCP11L1 (t-complex 11 like 1)
- PTPN21 (protein tyrosine phosphatase non-receptor type 21)
- MAN2B1 (mannosidase alpha class 2B member 1)
- BAG3 (BAG cochaperone 3)
- KLHL9 (kelch like family member 9)
- SFRP1 (secreted frizzled related protein 1)
- NRXN2 (neurexin 2)
- NCR1 (natural cytotoxicity triggering receptor 1)
- TAPBPL (TAP binding protein like)
- IFNA2 (interferon alpha 2)
- PRKX (protein kinase cAMP-dependent X-linked catalytic subunit)
- UBR7 (ubiquitin protein ligase E3 component n-recognin 7)
- H2BC4 (H2B clustered histone 4)
- DLD (dihydrolipoamide dehydrogenase)
- INTS9 (integrator complex subunit 9)
- ADRA1A (adrenoceptor alpha 1A)
- RAD50 (RAD50 double strand break repair protein)
- ALOX5AP (arachidonate 5-lipoxygenase activating protein)
- ZKSCAN4 (zinc finger with KRAB and SCAN domains 4)
- SOS2 (SOS Ras/Rho guanine nucleotide exchange factor 2)
- CCL8 (C-C motif chemokine ligand 8)
- LRPAP1 (LDL receptor related protein associated protein 1)
- HNRNPH2 (heterogeneous nuclear ribonucleoprotein H2)
- KLHL35 (kelch like family member 35)
- YME1L1 (YME1 like 1 ATPase)
- PCBD1 (pterin-4 alpha-carbinolamine dehydratase 1)
- TJAP1 (tight junction associated protein 1)
- TPI1 (triosephosphate isomerase 1)
- GMFB (glia maturation factor beta)
- SRCAP (Snf2 related CREBBP activator protein)
- GGCX (gamma-glutamyl carboxylase)
- GNAI1 (G protein subunit alpha i1)
- BTF3P11 (basic transcription factor 3 pseudogene 11)
- CCDC30 (coiled-coil domain containing 30)
- BCL7C (BAF chromatin remodeling complex subunit BCL7C)
- ABHD6 (abhydrolase domain containing 6, acylglycerol lipase)
- CCKAR (cholecystokinin A receptor)
- NRP2 (neuropilin 2)
- AOX1 (aldehyde oxidase 1)
- ITPR1 (inositol 1,4,5-trisphosphate receptor type 1)
- NOTCH1 (notch receptor 1)
- HAVCR1 (hepatitis A virus cellular receptor 1)
- RGS9 (regulator of G protein signaling 9)
- ASPN (asporin)
- MOG (myelin oligodendrocyte glycoprotein)
- EPS8 (EGFR pathway substrate 8, signaling adaptor)
- IL12A (interleukin 12A)
- NRF1 (nuclear respiratory factor 1)
- MPP3 (MAGUK p55 scaffold protein 3)
- MEAK7 (MTOR associated protein MEAK7)
- HOXC5 (homeobox C5)
- TCTN1 (tectonic family member 1)
- MRM2 (mitochondrial rRNA methyltransferase 2)
- ORC1 (origin recognition complex subunit 1)
- KDM3A (lysine demethylase 3A)
- CAPRIN1 (cell cycle associated protein 1)
- C2CD5 (C2 calcium dependent domain containing 5)
- GNL3L (G protein nucleolar 3 like)
- ABCB6 (ATP binding cassette subfamily B member 6 (LAN blood group))
- NSDHL (NAD(P) dependent 3-beta-hydroxysteroid dehydrogenase NSDHL)
- IQGAP1 (IQ motif containing GTPase activating protein 1)
- RBPMS (RNA binding protein, mRNA processing factor)
- ITGB1BP1 (integrin subunit beta 1 binding protein 1)
- OGT (O-linked N-acetylglucosamine (GlcNAc) transferase)
- RBM48 (RNA binding motif protein 48)
- PPP1R14B (protein phosphatase 1 regulatory inhibitor subunit 14B)
- PSG3 (pregnancy specific beta-1-glycoprotein 3)
- DYNC1LI2 (dynein cytoplasmic 1 light intermediate chain 2)
- AP2S1 (adaptor related protein complex 2 subunit sigma 1)
- IFI44L (interferon induced protein 44 like)
- CXCR4 (C-X-C motif chemokine receptor 4)
- CALCRL (calcitonin receptor like receptor)
- TAF6 (TATA-box binding protein associated factor 6)
- GABPB1 (GA binding protein transcription factor subunit beta 1)
- INO80B (INO80 complex subunit B)
- WASHC3 (WASH complex subunit 3)
- CEP76 (centrosomal protein 76)
- HUNK (hormonally up-regulated Neu-associated kinase)
- CPD (carboxypeptidase D)
- NPY6RP (neuropeptide Y receptor Y6, pseudogene)
- CRK (CRK proto-oncogene, adaptor protein)
- AAGAB (alpha and gamma adaptin binding protein)
- NPAS2 (neuronal PAS domain protein 2)
- TGFB3 (transforming growth factor beta 3)
- ACTL7A (actin like 7A)
- CCND2 (cyclin D2)
- IDUA (alpha-L-iduronidase)
- DYSF (dysferlin)
- LY75 (lymphocyte antigen 75)
- P2RY13 (purinergic receptor P2Y13)
- POLR2I (RNA polymerase II subunit I)
- NPRL3 (NPR3 like, GATOR1 complex subunit)
- FGFR4 (fibroblast growth factor receptor 4)

Down-regulated or lower (63):
- ASGR2 (asialoglycoprotein receptor 2)
- CLDN14 (claudin 14)
- FBLN1 (fibulin 1)
- EHD1 (EH domain containing 1)
- PPP2R5A (protein phosphatase 2 regulatory subunit B'alpha)
- CLN8 (CLN8 transmembrane ER and ERGIC protein)
- SPX (spexin hormone)
- HNF4A (hepatocyte nuclear factor 4 alpha)
- GABRA4 (gamma-aminobutyric acid type A receptor subunit alpha4)
- CEACAM3 (CEA cell adhesion molecule 3)
- ESRP2 (epithelial splicing regulatory protein 2)
- FAM215A (family with sequence similarity 215 member A)
- ARL2BP (ARF like GTPase 2 binding protein)
- ARL3 (ARF like GTPase 3)
- ZNF862 (zinc finger protein 862)
- CD24 (CD24 molecule)
- PLEKHJ1 (pleckstrin homology domain containing J1)
- GTPBP4 (GTP binding protein 4)
- ADH7 (alcohol dehydrogenase 7 (class IV), mu or sigma polypeptide)
- NIPSNAP1 (nipsnap homolog 1)
- GPC1 (glypican 1)
- ADSS2 (adenylosuccinate synthase 2)
- APOC4 (apolipoprotein C4)
- ACACB (acetyl-CoA carboxylase beta)
- TP53BP1 (tumor protein p53 binding protein 1)
- DNPH1 (2'-deoxynucleoside 5'-phosphate N-hydrolase 1)
- EIF1AX (eukaryotic translation initiation factor 1A X-linked)
- ETV5 (ETS variant transcription factor 5)
- GOLGB1 (golgin B1)
- EPHB1 (EPH receptor B1)
- CCDC33 (coiled-coil domain containing 33)
- ASB4 (ankyrin repeat and SOCS box containing 4)
- FAM163A (family with sequence similarity 163 member A)
- BACE1 (beta-secretase 1)
- CBLB (Cbl proto-oncogene B)
- SOX4 (SRY-box transcription factor 4)
- HCN2 (hyperpolarization activated cyclic nucleotide gated potassium and sodium channel 2)
- BHLHE40 (basic helix-loop-helix family member e40)
- AP1M2 (adaptor related protein complex 1 subunit mu 2)
- BABAM2 (BRISC and BRCA1 A complex member 2)
- ARHGAP25 (Rho GTPase activating protein 25)
- CAPRIN2 (caprin family member 2)
- PUM2 (pumilio RNA binding family member 2)
- FGFR2 (fibroblast growth factor receptor 2)
- DPY19L2P2 (DPY19L2 pseudogene 2)
- CRB1 (crumbs cell polarity complex component 1)
- DRD1 (dopamine receptor D1)
- FXYD6 (FXYD domain containing ion transport regulator 6)
- F11R (F11 receptor)
- CIB2 (calcium and integrin binding family member 2)
- AKR1C1 (aldo-keto reductase family 1 member C1)
- CDKN1C (cyclin dependent kinase inhibitor 1C)
- TNFRSF4 (TNF receptor superfamily member 4)
- ATP2B1 (ATPase plasma membrane Ca2+ transporting 1)
- DPYD (dihydropyrimidine dehydrogenase)
- RAB27A (RAB27A, member RAS oncogene family)
- CA14 (carbonic anhydrase 14)
- SGCB (sarcoglycan beta)
- PPP1R17 (protein phosphatase 1 regulatory subunit 17)
- HSD17B12 (hydroxysteroid 17-beta dehydrogenase 12)
- CASP10 (caspase 10)
- CENPM (centromere protein M)
- WDR83OS (WD repeat domain 83 opposite strand)
